# Genes Down-Regulated By HSP90 Inhibitor In Quadriceps Of R6/2 Mice GSE95602

Organism: Homo sapiens
Source: Enrichr library HDSigDB Human 2021
Set type: gene signatures collected for Huntington's disease research
Resource: https://www.hdinhd.org/

Genes (47):
CNTF, ATP2A1, RC3H1, MAGEA9, CYP27A1, B3GAT2, ISL1, ELN, RGS17, SERINC3, HOXC13, SLC26A4, CCL23, MAGEA12, SEMA3F, FAM107A, MAGEA3, RASSF4, DGKK, MAGEA2B, VASN, GPIHBP1, CRIPTO, MAGEA8, CNDP1,
MAGEA2, CLDN15, S100A10, TGM2, SLC43A3, MAGEA4, MAGEA6, GLRA2, OTOP2, MAGEA10, SAMD7, CCL15, MAGEA11, ADGRF5, PDE4C, FGFR3, AMPD3, CYP1A1, CRIPTO3, MAGEA9B, MAGEA1, EGFR

Study: GSE95602
